Set: prochlorperazine-6664
Species: Homo sapiens
Database: Harmonizome dataset CMAP Signatures of Differentially Expressed Genes for Small Molecules
Set type: small molecule perturbation
Association: gene-small molecule associations by differential expression of gene following small molecule perturbation
Measurement: gene expression by microarray

Increased expression (97):
- ABL2 (ABL proto-oncogene 2, non-receptor tyrosine kinase)
- ACSM3 (acyl-CoA synthetase medium chain family member 3)
- ADAM22 (ADAM metallopeptidase domain 22)
- ADAM5 (ADAM metallopeptidase domain 5 (pseudogene))
- ADORA3 (adenosine A3 receptor)
- ANGEL2 (angel homolog 2)
- ARAP1 (ArfGAP with RhoGAP domain, ankyrin repeat and PH domain 1)
- AURKC (aurora kinase C)
- BMPR1B (bone morphogenetic protein receptor type 1B)
- BTBD18 (BTB domain containing 18)
- C8A (complement C8 alpha chain)
- CARD8 (caspase recruitment domain family member 8)
- CD200 (CD200 molecule)
- CEACAM1 (CEA cell adhesion molecule 1)
- CEBPA (CCAAT enhancer binding protein alpha)
- CFHR2 (complement factor H related 2)
- CHRNA6 (cholinergic receptor nicotinic alpha 6 subunit)
- CNPY4 (canopy FGF signaling regulator 4)
- COL14A1 (collagen type XIV alpha 1 chain)
- CORO7 (coronin 7)
- CRISP2 (cysteine rich secretory protein 2)
- CTDSPL (CTD small phosphatase like)
- DCAF1 (DDB1 and CUL4 associated factor 1)
- DHRS9 (dehydrogenase/reductase 9)
- DIMT1 (DIM1 rRNA methyltransferase and ribosome maturation factor)
- DKFZP434C153
- DNAJB5 (DnaJ heat shock protein family (Hsp40) member B5)
- DRC3 (dynein regulatory complex subunit 3)
- DRD2 (dopamine receptor D2)
- DST (dystonin)
- ELSPBP1 (epididymal sperm binding protein 1)
- EPHB2 (EPH receptor B2)
- ERGIC3 (ERGIC and golgi 3)
- FAM76A (family with sequence similarity 76 member A)
- FSCN3 (fascin actin-bundling protein 3)
- HCFC1 (host cell factor C1)
- HEMK1 (HemK methyltransferase 1, mitochondrial release factors N(5)-glutamine)
- HLA-DPA1 (major histocompatibility complex, class II, DP alpha 1)
- IL5RA (interleukin 5 receptor subunit alpha)
- JAG1 (jagged canonical Notch ligand 1)
- KIAA0485
- KIF5C (kinesin family member 5C)
- KLHL22 (kelch like family member 22)
- KLK13 (kallikrein related peptidase 13)
- LAIR2 (leukocyte associated immunoglobulin like receptor 2)
- LIMD2 (LIM domain containing 2)
- LIME1 (Lck interacting transmembrane adaptor 1)
- LINC00597 (long independently transcribed non-coding RNA 597)
- LRCH4 (leucine rich repeats and calponin homology domain containing 4)
- MAP2K7 (mitogen-activated protein kinase kinase 7)
- MMP16 (matrix metallopeptidase 16)
- MTCP1 (mature T cell proliferation 1)
- MYL2 (myosin light chain 2)
- MYOC (myocilin)
- NFATC1 (nuclear factor of activated T cells 1)
- NMUR1 (neuromedin U receptor 1)
- NRG1 (neuregulin 1)
- ODAD2 (outer dynein arm docking complex subunit 2)
- OMD (osteomodulin)
- OR1D2 (olfactory receptor family 1 subfamily D member 2)
- PATZ1 (POZ/BTB and AT hook containing zinc finger 1)
- PDGFB (platelet derived growth factor subunit B)
- PGAP3 (post-GPI attachment to proteins phospholipase 3)
- PLA2R1 (phospholipase A2 receptor 1)
- PLCL2 (phospholipase C like 2)
- POFUT1 (protein O-fucosyltransferase 1)
- PPP4R4 (protein phosphatase 4 regulatory subunit 4)
- PRDM2 (PR/SET domain 2)
- PRKG2 (protein kinase cGMP-dependent 2)
- PRM2 (protamine 2)
- PTGDS (prostaglandin D2 synthase)
- R3HDM1 (R3H domain containing 1)
- RALGPS1 (Ral GEF with PH domain and SH3 binding motif 1)
- RETN (resistin)
- RGS14 (regulator of G protein signaling 14)
- RHO (rhodopsin)
- RPL10L (ribosomal protein L10 like)
- RPS6KA6 (ribosomal protein S6 kinase A6)
- RUNX1 (RUNX family transcription factor 1)
- SCAND2P (SCAN domain containing 2 pseudogene)
- SCN11A (sodium voltage-gated channel alpha subunit 11)
- SHOX2 (SHOX homeobox 2)
- SIRT4 (sirtuin 4)
- SLC2A1 (solute carrier family 2 member 1)
- SLC6A20 (solute carrier family 6 member 20)
- SVEP1 (sushi, von Willebrand factor type A, EGF and pentraxin domain containing 1)
- TADA3 (transcriptional adaptor 3)
- TAF6L (TATA-box binding protein associated factor 6 like)
- TBR1 (T-box brain transcription factor 1)
- TNPO2 (transportin 2)
- TPM1 (tropomyosin 1)
- TRD (T cell receptor delta locus)
- TRIM62 (tripartite motif containing 62)
- TUBA3C (tubulin alpha 3c)
- YBX2 (Y-box binding protein 2)
- ZNF287 (zinc finger protein 287)
- ZNF334 (zinc finger protein 334)

Decreased expression (97):
- GPC3 (glypican 3)
- DNAAF11 (dynein axonemal assembly factor 11)
- HERC3 (HECT and RLD domain containing E3 ubiquitin protein ligase 3)
- HSF2BP (heat shock transcription factor 2 binding protein)
- TIGD6 (tigger transposable element derived 6)
- KBTBD4 (kelch repeat and BTB domain containing 4)
- SCML2 (Scm polycomb group protein like 2)
- MOCS3 (molybdenum cofactor synthesis 3)
- LY6G6C (lymphocyte antigen 6 family member G6C)
- SIRAL2 (SIR2 antiphage like 2)
- BTF3P12 (basic transcription factor 3 pseudogene 12)
- DENND5B (DENN domain containing 5B)
- VGF (VGF nerve growth factor inducible)
- PRB3 (proline rich protein BstNI subfamily 3)
- TMEM209 (transmembrane protein 209)
- ELOVL4 (ELOVL fatty acid elongase 4)
- HAMP (hepcidin antimicrobial peptide)
- ITK (IL2 inducible T cell kinase)
- ATAD5 (ATPase family AAA domain containing 5)
- NUDT11 (nudix hydrolase 11)
- CPEB1 (cytoplasmic polyadenylation element binding protein 1)
- TAP1 (transporter 1, ATP binding cassette subfamily B member)
- SULT1B1 (sulfotransferase family 1B member 1)
- DLK2 (delta like non-canonical Notch ligand 2)
- H2AC15 (H2A clustered histone 15)
- SLC16A10 (solute carrier family 16 member 10)
- PLEKHF1 (pleckstrin homology and FYVE domain containing 1)
- BTC (betacellulin)
- RAB33B (RAB33B, member RAS oncogene family)
- CNIH3 (cornichon family AMPA receptor auxiliary protein 3)
- ABCC6 (ATP binding cassette subfamily C member 6)
- CD82 (CD82 molecule)
- GMEB1 (glucocorticoid modulatory element binding protein 1)
- PTPRE (protein tyrosine phosphatase receptor type E)
- PID1 (phosphotyrosine interaction domain containing 1)
- WFDC2 (WAP four-disulfide core domain 2)
- TCTN2 (tectonic family member 2)
- CDADC1 (cytidine and dCMP deaminase domain containing 1)
- TGFBI (transforming growth factor beta induced)
- ZNF606 (zinc finger protein 606)
- TXLNG (taxilin gamma)
- ZNF286A (zinc finger protein 286A)
- AFF4 (ALF transcription elongation factor 4)
- SMUG1 (single-strand-selective monofunctional uracil-DNA glycosylase 1)
- ATP8B2 (ATPase phospholipid transporting 8B2)
- TENM1 (teneurin transmembrane protein 1)
- GLS2 (glutaminase 2)
- SETBP1 (SET binding protein 1)
- FBXO2 (F-box protein 2)
- ANXA2P1 (annexin A2 pseudogene 1)
- NDP (norrin cystine knot growth factor NDP)
- PRICKLE3 (prickle planar cell polarity protein 3)
- H2BC15 (H2B clustered histone 15)
- TRMT2A (tRNA methyltransferase 2A)
- CCNJL (cyclin J like)
- BBC3 (BCL2 binding component 3)
- CCDC85C (coiled-coil domain containing 85C)
- CNGB3 (cyclic nucleotide gated channel subunit beta 3)
- WDR4 (WDR4 tRNA N7-guanosine methyltransferase non-catalytic subunit)
- PRSS53 (serine protease 53)
- MKS1 (MKS transition zone complex subunit 1)
- SLC35F6 (solute carrier family 35 member F6)
- CDKN2D (cyclin dependent kinase inhibitor 2D)
- PHC1 (polyhomeotic homolog 1)
- RPH3A (rabphilin 3A)
- GALNS (galactosamine (N-acetyl)-6-sulfatase)
- TUBA4B (tubulin alpha 4b)
- LPAR4 (lysophosphatidic acid receptor 4)
- LMNB1 (lamin B1)
- KIRREL1 (kirre like nephrin family adhesion molecule 1)
- ITGB7 (integrin subunit beta 7)
- CDKL3 (cyclin dependent kinase like 3)
- SETDB1 (SET domain bifurcated histone lysine methyltransferase 1)
- TMEM53 (transmembrane protein 53)
- LYL1 (LYL1 basic helix-loop-helix family member)
- CRYGC (crystallin gamma C)
- METTL16 (methyltransferase 16, RNA N6-adenosine)
- ENTPD7 (ectonucleoside triphosphate diphosphohydrolase 7)
- TLCD3A (TLC domain containing 3A)
- TUBB2B (tubulin beta 2B class IIb)
- ERN2 (endoplasmic reticulum to nucleus signaling 2)
- TSNAXIP1 (translin associated factor X interacting protein 1)
- KMT5A (lysine methyltransferase 5A)
- TIMM50 (translocase of inner mitochondrial membrane 50)
- CATSPERZ (catsper channel auxiliary subunit zeta)
- ARHGEF26 (Rho guanine nucleotide exchange factor 26)
- CDC6 (cell division cycle 6)
- NPHS2 (NPHS2 stomatin family member, podocin)
- IPO8 (importin 8)
- MAPK12 (mitogen-activated protein kinase 12)
- RTL10 (retrotransposon Gag like 10)
- FRS3 (fibroblast growth factor receptor substrate 3)
- ZNF671 (zinc finger protein 671)
- KRT20 (keratin 20)
- GPATCH2L (G-patch domain containing 2 like)
- SLC9A8 (solute carrier family 9 member A8)
- GMPR (guanosine monophosphate reductase)
